# MCF7 FEDRATINIB 1ΜM 24H

Organism: Homo sapiens
Source: Enrichr library Sciplex Drug Perturbation Signatures 2025
Set type: genes differentially expressed after treatment with a drug or compound
Resource: https://jaspar.elixir.no/

Up-regulated or higher (498):
ATP8B2 PRKRIP1 TFDP2 KRIT1 MYB HIF1A FGF13 TPD52 ARPP19 CSDE1 UBE4A AMBRA1 DLG5 PIEZO1 PPM1D OGA MPZL3 SETD2 SVIL RPS6KB1 EEIG1 ST3GAL1 KANTR WASF3 AOPEP
NCOA3 CLIC4 ZHX3 GRN SMAD3 USP34 HS6ST3 TMEM65 ELAPOR1 RPL13A ELP2 RICTOR NUCB2 STX12 PAFAH1B2 MYLIP STARD13 PDIA3 FOXA1 RPL38 MAML3 MYL12B EPCAM MYL12A HSF1
EIF4G3 NMD3 PSME4 CAMSAP2 CDC73 ELK4 RGS6 EXOC6B RAB3GAP1 PCED1B SYTL4 PIK3R1 NOCT PCYOX1 MACROD2 G3BP1 SEL1L SLC7A2 UBE3D RPS2 PPP1R2 APOD RPS5 PAIP2 JAK1
ANAPC11 STK40 ANAPC16 MINDY2 PKIB ANXA2 ABCC5 NIPBL DCAF4 IER3 FOSL2 LONRF2 SPTLC2 CERS2 SNX4 EXOC6 FNBP1 GLYR1 EPB41L1 ZNRF2 RPL4 PDE8A RMDN3 SCAF8 TTC3
ACSL3 NR1D2 RBM6 OSBPL8 COX6A1 YWHAE NR3C1 EVL TM7SF2 MORF4L1 LARP4B RPLP1 THOC2 PSEN1 PPP3CA PIBF1 NBEA NECAB1 TRA2A ALCAM ROBO1 CDIPT TAF13 ACLY ST3GAL3
NECTIN2 SPECC1 DSCAM ZNF516 KIAA0319L DENND2C BMPR1B TMEM150C RPL37 SGPP1 FNBP4 MTUS1 KIAA0513 ZKSCAN1 ST8SIA6 DDX24 PPP2R2A KDM7A CBFA2T2 PIK3C2A ABL2 SH3BP5 RMND1 TPD52L1 ATMIN
D2HGDH RPL28 ABHD2 EPB41L5 PIK3C2B WWC3 DPYD RNF115 MYO16 EEF2 DHX40 MAN1A2 GNPTAB SIPA1L2 PAWR NQO1 PSD3 AKAP9 N4BP3 CLU VPS8 TUFT1 SYNJ2BP RMND5B GRB2
RAB30 PDPR ATP1B1 PPM1H EID1 GPRC5A OSGIN2 PTPN13 PPL DDI2 MYH9 SPATS2L REPS1 TMEM179B SNTB2 PRKAR2A PSMD1 VPS13A GAB2 CTNND2 IQCN SGSM2 KSR1 CYP20A1 PTPRG
NFAT5 USP15 CDC50A DOP1A WWP1 ZSWIM5 TCF12 TAF7 ANXA5 SLC12A2 BRWD1 ATXN1 QSOX1 SPIRE1 POGZ TAX1BP1 ENSA RBL2 SORT1 CSNK1A1 MIDEAS NRP1 NBEAL1 SFTPA2 ADARB1
LARGE1 RALGAPA1 ANKRD17 FBXO28 KMT2C TMEM267 CD55 RAB11FIP1 RASSF3 PLPP1 SREBF1 PCBP2 PTGES2 EML4 LURAP1L ZER1 ABHD17C TBC1D14 MYOF KRT8 RPS28 SPINT1 ITPK1 DNM1L UBL4A
FAM107B PREX1 PLCB1 TAF2 RACK1 PATJ TRPS1 BASP1 SCD BCL2L1 SNAP29 NEDD9 OS9 NR4A3 LRRC37A3 NFKBIZ DSTN DCDC2 MAGT1 USP53 APLP2 GSK3B UBE2N BSG ADIPOR2
SPINT2 PBX1 LSM14A DCTN1 ITM2B CHPF CFH TPM4 RPS3 DHCR7 GOLGB1 IREB2 DIP2B BOD1L1 SECISBP2 CRKL BCAS4 PTTG1IP USP40 FAM234A MIA3 RANBP10 PAN3 NEBL ITPR2
RC3H2 CERT1 LITAF BCKDHB PARP4 TSC22D2 YPEL3 KAT6B KPNA1 PER2 GPHN B3GAT3 ARTN SH3D19 VPS13C USP32 SEC61A1 FUT8 ERN1 DHX9 RPLP0 LRBA RNF130 SPPL2A HEATR6
TRIM37 CPNE3 TCF25 RPS4X RSL1D1 XRN2 SMIM14 MB21D2 TFF1 YWHAZ HNRNPLL TMEM135 RPL6 ARFGEF3 APPBP2 TMBIM6 NT5C2 MAP3K13 SLC39A6 SEZ6L2 TASOR2 CHD6 ERC2 SLC38A1 RPL14
POLR2L RNF149 MALRD1 DDHD1 GLCCI1 ATP9A COX6C TBL1X PDCD4 TNRC6B CEMIP2 DCXR TLN2 CAPN7 SPAG9 PCNX4 WWOX STC2 FOXP1 RERE RDX CCSER2 GPATCH2 ABHD18 XBP1
NIN SYT10 HEATR5A USP43 HIBCH RPS29 SPIRE2 MYCBP2 IGF1R ZDHHC17 FASN TRIM28 MAPK8 APMAP UBE2H RABGAP1 PITRM1 RPS8 CALM1 PHF21A MRTFB MACF1 ACACA STK38L WDR12
ZCCHC7 PDLIM5 MED13L ZNF786 LOC102724023 TMED8 SINHCAF SOS2 GNA11 N4BP2L2 UBL3 NAV1 HERC1 UBA1 CDC42BPA ARFGEF2 DAG1 ZSWIM6 SGMS1 DENND4A PIAS1 VMP1 SDC4 UBE2I RPL12
SENP5 EEIG2 ZNF26 NOS1AP BATF RBPMS MARK2 ZNF609 RALGAPA2 NUP210L LARP1B SMARCC2 ADAMTS9 SLMAP NDUFS1 SLC43A2 PNRC1 RPL23 RPS15 ITGB5 PLD3 CD59 BRD2 GOLM2 PRPF40A
SPTSSB TIMP3 BIRC6 IRS2 DTNA GNS TMTC2 RBPJ SPTAN1 BMAL2 ETFA TMEM120B SLC6A4 SLC35F5 ZDHHC24 SLC38A2 CORO1C EIF2AK3 VPS53 TBC1D9 GLG1 ATP13A3 ATP2B1 KITLG BCL2
MIPEP PRAG1 MBOAT1 MON2 RAB10 NPC2 ATOSA VCL RAD23B MLPH KLF6 SSBP2 EZR MAN1A1 UGDH BTBD9 MTDH PYGB UBAP2 FOXO3 SMYD3 RHPN2 EVI5

Down-regulated or lower (500):
GNB2, IQANK1, NF1, PHB1, SORCS1, JARID2, ETF1, RBL1, MAP3K2, RNF24, LYPD6, ITGB4, MIS18BP1, PRC1, BCAS1, THADA, AGFG1, ENO1, CCND1, FOXRED2, PRKDC, SKA2, TSC22D1, CKAP5, ZFAND3,
RNF13, INPP4B, ENOSF1, LMNB1, SERF2, TBC1D5, NCKAP5, CHD9, TUBB, MBOAT7, FDPS, PHIP, GDNF, LRMDA, ABCC3, ZNF638, UBE2K, EPHA4, IFI6, CAPN8, TOP1, CRTC3, ZFP36L2, ELOVL6, FANCC,
GNAQ, RPS17, TTC28, FGF12, TPX2, TUBA1B, RBM39, MAD1L1, ATF5, ASPM, ASAP2, DPY19L4, DENND1A, KRT18, PMEPA1, MED13, RAD51B, ETV6, GLO1, NDUFAF6, TOPBP1, KYNU, CC2D1A, ATP5F1B, PRIM2,
PRPF3, COIL, SLC4A10, CAMK1D, SLCO3A1, NEDD4, E2F3, NELFB, TLK2, GSTO2, CDK5RAP2, PIK3CB, CAPZA1, YWHAB, TP53, THRB, FANCM, TCF7L2, DYNC2I2, HIP1, PTMA, SCD5, SACK1B, ZC3H18, AP3B1,
TUBD1, LOC112694756, HCFC1, EPHA7, KPNB1, TRERF1, POLE2, CTSD, TPI1, WDHD1, ASF1B, PPA2, RBM15, PLCB4, VAV2, DHTKD1, SF3B3, DDX56, ADGRV1, KCNMA1, PPM1G, CCNI, HECTD4, ESR1, ABCA12,
NRDC, MPP2, KIF11, CUX1, MARCHF7, GREB1, NAALADL2, ANKRD11, MACC1, LGALS3, ABL1, BCAS3, LRIG1, CBX5, TRIM56, TNPO2, AK1, NRCAM, APRT, EMP2, PPFIA1, DHDDS, PAPOLA, NOTCH2, FUBP3,
SUCLG2, SIDT1, CHD8, ITPRID2, ZFP36L1, HMCN1, MAP3K20, GALNTL6, LIN52, PKM, SETD5, S100A11, NCAPD2, GALNT6, EIF3B, NCKAP1, CENPK, NFX1, TET2, ZNRF1, FZR1, TRIP12, VPS35L, KNTC1, CAV1,
OSBPL9, NFATC2, TOM1L2, FAU, FMN1, H1-10, MUC1, GSE1, LLGL2, CELSR2, S100A10, DSPP, NRG3, MYO5C, GABPB2, MSI2, THSD4, RTN4RL1, TOP2A, GAPDH, EMCN, PRICKLE2, VPS72, BRCA2, MKI67,
AURKA, FUS, ZNF292, RAB31, HSPB1, CD58, CACNG4, EIF3H, AMZ1, IGSF1, PDS5A, GATAD2A, CCSER1, TAMM41, XRCC5, PTPN4, HNRNPD, PLEKHA7, LPCAT1, HMGB1, ADAMTS19, GNA14, SP100, SLC7A1, ILF2,
RFWD3, NOTCH3, MYL6, MCM6, DNMBP, EIF2AK2, MCM4, ESRP1, SULF2, CEP128, STAT1, ACBD6, MGP, GTF2IRD1, DIAPH1, DNA2, YAP1, RNF216, TMCC1, SYTL5, CHD1, GATA3, CUEDC1, LARP1, ZNF804B,
STXBP5, FCHSD2, NHSL1, PFN1, RC3H1, TALDO1, ERBB4, PRR11, PHC3, SEC11A, GNPDA1, ZDHHC12, NPLOC4, ST6GALNAC2, RNF121, TULP4, LAMA5, SYT12, RANBP17, SMIM44, CSE1L, BAZ1B, ARL15, SPIDR, KIF18B,
CENPB, TMPRSS4, RGS3, ADAR, ABR, DDX6, RPS16, RAD21, R3HDM2, BARD1, CLIC1, ZMYM2, LDLRAD4, SYNE2, TACC1, FLNA, BRIP1, PRDX5, SCAI, POTEF, DGKH, POLA1, POLA2, RNASE3, TIAM1,
CYB561, HSPH1, FAF2, FOXK2, MEF2A, GFRA1, SCUBE2, NHERF1, TLK1, CXXC5, GLRA3, DYNC1H1, ANP32B, ZC3HAV1, SIL1, SEMA3C, DNM2, GPC6, HDGF, BPTF, IQCK, SDK1, PLXDC2, HNRNPC, RHOBTB3,
UBC, TMEM164, PARP14, TUBB4B, CFDP1, HECW2, CDT1, FANCI, NHS, KPNA2, MAST4, SLTM, DLG1, NCOR2, FRK, GFOD2, CD63, DNMT1, CENPF, SOX4, ZNF652, PRKCE, IFI27, STMN1, SPNS1,
ADCY1, RASGRP1, LRPPRC, HACD3, NUP210, RBMS1, MEIS2, SAMD1, DDB2, PTGES3, CEP55, BMP7, CLSTN2, SLC6A14, IGFBP4, CALM2, NUCKS1, TANC2, PRLR, AHCTF1, COL4A5, FXYD3, NCAPG2, AKT1, CRYBG1,
CDK19, CTNNA1, TMEM64, CPA6, HNRNPAB, CDV3, LY6E, CADPS2, PXDN, CYP1B1, GNAS, PDIA6, EP400, ISG15, IQGAP1, ECE1, ZBTB7A, IFITM3, SPTBN2, GNGT1, PHF14, PRKAR1B, IDH2, AGAP1, SERPINA3,
KAZN, ASAP1, EVPL, TGFB2, MCM7, CALR, RPRD2, TOP6BL, LSG1, VWA8, CSNK2A2, STK38, MAGI3, NUP160, UBTF, DCLRE1C, DKK1, CRADD, PBX3, KIF5B, LRP1B, NCOA2, PDS5B, MLH3, ELOF1,
SYT1, NCAM2, SFMBT2, SMC4, CDK6, MZT2B, ZNFX1, ARHGAP11B, MDM2, EYA2, PARD3, HNRNPF, CDKAL1, CRIP2, CAPZB, AGR2, MAP4K3, EDF1, ACTN4, SLC24A3, ASH1L, SPSB1, AGO2, NME1, DNAJC22,
IMMP2L, BRCA1, KIF4A, ATAD2, ATRNL1, NPAS3, SLC25A29, IRS1, ARID4A, MROH1, PA2G4, RAD9A, RBM14-RBM4, KDM2A, NSD2, UTRN, EPN2, HNRNPU, PHTF1, MACROD1, FARS2, CD9, BMPR2, FAM168A, TSPAN15,
WAPL, PDXK, CARMIL1, TMPO, IGFBP5, RHOD, RNASE12, PFKP, CENPP, TBL1XR1, LRCH3, DIAPH2, PTBP3, NAA25, AREG, FANCA, HS3ST3A1, PTRH2, ZMYND8, H2AZ1, PTPRJ, LGALS3BP, NUP155, KIF2C, SAPCD2
